# Docetaxel_NCI-H2122

Organism: Homo sapiens
Source: Harmonizome dataset Tahoe Therapeutics Tahoe 100M Perturbation Atlas
Set type: drug perturbation
Association: gene-drug perturbation associations by differential expression of gene following drug perturbation
Measurement: gene expression by RNA-seq

Docetaxel perturbation in NCI-H2122 cell line (Tahoe Therapeutics)

Increased expression (100):
PDE4D, HSP90AA1, KYNU, ITGB1, LMO7, EXT1, TRIO, LIMCH1, LAMB3, ERC2, MAP4K4, TJP1, FNDC3B, SMAD3, IFIH1, HNRNPA2B1, TM4SF1, DSCAM, TOP1, ELL2, COL5A2, AGAP1, FOXO1, TRA2A, PPP1R15A,
BIRC6, ATP11A, HMGA2, CHD1, ACSL3, PHLDB2, IFIT2, HNRNPU, CRIM1, NALF1, FLNB, GLS2, HSPH1, MACF1, PLOD2, PHF3, SLC12A6, OSBPL10, DNAJC5, SPAG9, MYO10, IGF2BP2, INHBA, HIF1A, EZR,
PDLIM5, DUSP5, HSPD1, RIGI, EIF4G2, ALCAM, OFD1, ZC3HAV1, ZC3H11A, RORA, NIBAN2, MUC16, MT2A, AKAP12, FMNL2, NR3C1, PTK2, BRWD1, MYO5B, CHST15, AFDN, DST, KPNB1, OGA, UBE2E2,
MICU1, MBNL1, MARCHF6, SEPTIN9, VCL, DCBLD2, NDRG1, KCNH8, EIF3A, ANO6, NPTN, ZNFX1, ARHGAP21, ARIH1, NAP1L1, CD55, RACK1, NPM1, ZNF207, TEP1, CLIP1, FNDC3A, KLF5, DSPP, ERBB4

Decreased expression (100):
ATP2C2 ATOSA HSP90B1 FTH1 ERO1A CEMIP CEACAM5 PITPNC1 S100A9 ANTXR2 SLC24A3 IGFBP3 MCL1 MAGI2 LAMC2 MDM2 HIVEP3 GPC6 LOC112694756 STC1 MAP3K20 WASF2 VIM POTEF SOX4
ITCH XRN1 GAPDH SBF2 BMPR2 RBCK1 CSTB CATSPERB NT5C2 FN1 CCNI DOCK9 KDM7A CDKAL1 UBE2H HLA-B SOS2 PRELID2 PDIA3 ZMYND8 IGFBP5 MINDY2 FBXL20 ANKRD17 RAI14
PDIA4 RREB1 CBFA2T2 RB1CC1 SYNGAP1 CTNND1 SMCHD1 CERS6 LGALS8 CDCP1 MRPS6 RCOR1 SMG1 PRDM1 ZKSCAN1 MBD5 BAIAP2L1 FTL HOOK3 MXD1 TBC1D5 RALA ASH1L ITGA2 TANK
DOCK4 PPP1R12A TRIP12 P4HB CEP350 MKLN1 USP53 RPL31 ROBO2 CNOT2 COPA APBB2 RUFY1 SEMA4B TNRC6B SEC24D SERPINE2 EPS8 HSPA5 AUTS2 SDC4 SREBF2 TXNRD1 TXNIP BPTF
